# thiethylperazine

Organism: Homo sapiens
Source: DSigDB
Evidence: expression signature from Connectivity Map microarrays

Down in HL60 cells (6):
- ATXN7L3B (ataxin 7 like 3B)
- POLR2J2 (RNA polymerase II subunit J2)
- POLR2J3 (RNA polymerase II subunit J3)
- POLR2J4 (RNA polymerase II subunit J4 (pseudogene))
- UPK3BL1 (uroplakin 3B like 1)
- WSB1 (WD repeat and SOCS box containing 1)

Up in HL60 cells (2):
LOC441155, ZC3H11A

Up in MCF7 cells (1):
IFI6

Up in PC3 cells (16):
SQSTM1 GDF15 NUPR1 HERPUD1 CD55 CCNG2 MMP1 NDRG1 DNAJB9 DDIT3 ADAMTS1 S100P GK INSIG1 JUND CDKN1A
